Organism: Homo sapiens
Source: Harmonizome dataset RummaGEO Drug Perturbation Signatures
Set type: drug perturbation
Association: gene-drug perturbation associations by differential expression of gene following drug perturbation
Measurement: gene expression by RNA-seq

Increased expression (690):
MRRF, ZMYND19, SIX5, PRDX4, YIPF3, KCNK4, POMT2, ATP13A1, LAMC1, TAF7, GORASP2, ACVR2B, EIF2AK4, NOXRED1, BOD1, SIAE, GMPPA, SSR3, UMAD1, SEL1L, PTGR2, KIAA0040, OGDHL, FAABTP, CREB3L4,
PTPRG, SLC35A5, AP3D1, TRIM61, ATP11C, NTAQ1, SLC33A1, TPD52, KDELR2, TBC1D12, NOL4, MAGEA3, TMED9, WIPI1, MGARP, ZNF215, NAA35, TM9SF4, TUFT1, KCND2, HMG20A, SECISBP2L, CPNE5, FER, TIGD7,
FBXW8, SLC10A6, KCNN3, GOLT1A, ARHGAP40, SLC25A4, RALGPS2, CCDC50, SQSTM1, CDC42BPB, ETF1, GTPBP3, DENND5B, DNAJC10, NRSN2, OAF, SLC35C1, COPG1, NANS, GARS1, SPHK2, CYB561, IARS1, OSBP, LAMP3,
FCRLA, TEX9, HSPA9, FICD, C21orf91, GOLGA3, POU2AF1, TUT1, RXYLT1, WNT5A, CFL2, RIOX2, ACBD3, KIF21A, TM9SF3, ST6GAL1, TBC1D9, PRCC, PPARGC1A, NOPCHAP1, GGCX, STARD9, MRPL50, AKR1B10, UFSP1,
SLC35E1, PTPRK, DERL1, SLC12A2, NKIRAS1, FAM133A, DIPK1A, PIERCE1, PALS2, RPN1, UBE2Q1, WFS1, SNAP47, FGF12, ATF3, SPINK5, ICE2, CFAP68, PCNX3, USO1, UAP1, GRM8, TMEM214, ATRN, ASH1L,
PJA2, SCAF1, COX7A2, ANO5, P3H3, PDIA4, GNB5, MYO1E, TLK1, CUTA, CDV3, TEX19, ARID3C, WHRN, RAPGEF4, CANX, NIPA1, TYW3, PLCG2, TJP1, DNAAF8, ZC3H11A, ZNF587, BOLA1, MAGEC2,
CALU, GOLGA8B, ERLEC1, MIXL1, FCGR2B, EPRS1, NFX1, SLC30A6, ELK4, RHPN2, XRRA1, RCN1, EXTL2, ARHGAP39, ALDH18A1, RFT1, FBXO10, LPIN1, ZBTB8A, ENAM, TMEM184B, ALG9, TCTN1, GOLGA2, CCNC,
UBE3A, CDK14, ANKRD34A, POU2AF2, ENDOU, SNTA1, UBQLN4, RASSF8, PAIP2B, RTKN, ZBTB42, PARP1, WDR24, TRIM32, SRP54, GLCCI1, SPIN3, ZNF222, NEB, EIF4A2, SRPRA, SND1, ALG1, AVEN, E2F6,
ERGIC2, DMWD, MEGF8, LARP1, AKAP9, GAREM1, SEC11C, PPFIBP2, UBXN4, TMEM147, SEC63, DLGAP3, TMEM184C, BBX, PMS2, SLC39A14, MEF2C, CYB5D2, IFT57, VWA5A, CIAO2A, FCRL5, RBFOX2, BCAR3, FRMPD4,
FAIM, TVP23B, TSC1, PURB, SPATA24, CRYBG3, DAG1, CNTN5, SLC16A7, CYP51A1, PHGDH, EXT1, LSAMP, GALK2, FZD6, THAP5, YIPF5, ZSCAN29, ZNF827, DNAJB9, RABEP2, SLC39A6, TTC28, FAM220A, ICE1,
SLC39A7, COL24A1, ARFGEF3, BHLHA15, KCNH8, DNAH3, MARS1, COPB2, SS18, ARHGAP5, RAB36, C1orf122, GPR135, TAF4B, COL4A4, MESD, PLPP5, SHC1, ASB5, RFPL4B, MAN2A1, EIF2AK3, UBA5, RPN2, FKBP14,
MSI2, NME2, IFNLR1, AHI1, TASOR2, RIMOC1, ANGPTL1, MFN1, COX18, MAN1A2, MSANTD4, PARM1, UBE3D, SIPA1L3, COLEC10, SMAD5, EGFL7, ALG2, CNIH1, CLPTM1, ERC2, SUN1, SH3PXD2A, ZFTA, PHC3,
HAX1, SCAND3, SLC30A5, SKIC3, CLINT1, PRSS16, ADAR, EXD2, SEC24A, WDR19, NR2F6, CADPS2, MAGEC3, NDUFAF1, IQCB1, CISD1, HMGXB3, DNPEP, DKK1, LETM1, SLC39A10, DNLZ, CACTIN, TRIP10, COL4A3,
CSNK1G3, TMEM39A, CAPN7, USP11, FAM161A, SELENOT, MACC1, RETSAT, YIF1A, ATP2A2, NUDT12, CAMSAP2, BET1, TSTD2, KLC3, LRP6, SLC52A2, ZNF296, CHPF, EXOG, PRDM5, ITPR3, SEC61A1, DEPTOR, YES1,
TMEM248, TP53INP1, IRS1, PUS3, FUT8, DPH2, FNDC3B, ZNF233, PTGES2, GTF2I, BPNT2, SEMA3A, ALG3, IL12A, SCAMP5, LTAP1, C17orf100, NOL8, BPNT1, RWDD2B, IRF4, LYSMD3, FAM111B, SRPRB, MAGED2,
HDAC9, IVD, VOPP1, DPAGT1, RNF13, SSPN, TMTC2, ESRRA, PGM3, C6orf58, ARMCX2, TMEM150A, CDC50A, STT3A, DNASE2, UBE2E2, LRRC8B, GFPT1, SLC35F2, TNS3, CLIC4, ZDHHC23, APTX, SYMPK, DAD1,
SLC38A9, SLC25A23, FITM2, TIGD6, SLC26A1, TYW1, TMEM200A, SLC44A5, AARS1, AHCY, TMED5, ITGA3, MAGEC1, PALS1, SYVN1, MORF4L2, NDFIP2, TIMM17A, ZNG1C, WDR17, MDFIC, ZMAT3, ADAM21, SAMD4B, ZBTB38,
CRHR2, KLF8, NUS1, CUL7, POTEC, NCDN, GOLT1B, E2F5, TECTA, NEMP2, ZFYVE9, ZNF555, WDR6, TMEM87B, MBTPS2, PSAT1, TBC1D26, GPATCH2, XIAP, WDR73, SEL1L3, ANAPC13, CDR2, SCAMP3, MMP16,
MLEC, LCA5L, H2BC12, RMP64, AACS, EDA2R, PMEPA1, CCR5AS, ALG14, ILDR1, LCORL, LONP1, DOLK, RWDD2A, TFB2M, CD99L2, B3GALNT2, HOMER1, PSME2, C11orf24, TPM4, SLC25A46, AIM2, TFG, TBC1D28,
MPV17L2, PDE4DIP, TMEM161B, VKORC1L1, SAMD12, ISOC1, DNAJC18, ZCCHC7, C1orf56, FAM3C, MRPL24, MTRR, SCRN1, PIGM, ECI1, PDIA6, ZNF425, MANBAL, PLXNA1, CYCS, CARMIL1, ZBTB41, HEY2, DNASE1L2, EARS2,
MTUS1, ZBED6, NOMO1, KIF27, PDZRN4, MYADML2, CYP27B1, TMEM268, BTNL2, TMED7, TMEM167A, TMED10, SEC16A, TBL2, SURF4, MANEAL, EEF2, SLC17A5, HDLBP, HLCS, SLC39A9, ANKRD46, GOLGA1, VDAC1, TNFRSF13B,
LRP8, MOGAT2, GLS2, OR13A1, NAT9, EBAG9, GOLGB1, PLIN4, HYOU1, MCFD2, FRZB, IKBIP, JMJD4, LOC102724560, CSNK1E, PAWR, CLOCK, ZNF664, DGKE, HM13, PROB1, METTL8, ITGAV, MYF6, RGPD1,
FER1L6, MIS12, LRRN1, ZMPSTE24, CEACAM16, CEP170B, MAP3K9, ERC1, DRC4, RPRD2, TMEM161A, NBEA, ENTPD6, RAD23B, ZNF24, FBXO16, TMED2, CLMN, TRUB2, BCAT2, TMED7-TICAM2, LMAN1, CREB3L2, ZDHHC9, GPHRA,
TRAM1, UNC13B, DNAH7, RINT1, USP40, CARNMT1, DESI2, MYO6, TMEM267, MAGT1, LRP12, AASS, TTLL7, BFSP2, PRRC1, PDCD2L, TMEM132B, BICD1, CCDC47, ERBB4, CHIC1, MRPS33, MON2, ZDBF2, NDNF,
BHLHE41, PSPH, ZNF181, ZNF79, KLF15, MAGI2, UFSP2, UGT8, ODR4, PIAS3, PDCD5, ANKRD7, SLC2A12, UCK2, TMEM263, AKAP6, RAPGEF5, METTL25B, POGLUT1, DEMA1, TCTN3, ALDH1L2, MYL6B, SLC35B1, CAV2,
PMVK, ANKS6, FOXP2, LMO4, DNAL1, VEZT, PRDM1, UBQLN1, IFNAR2, ATF6, CLCC1, ZNF532, TIFA, NOMO2, DVL1, TXNDC15, CADM2, DTWD1, BDKRB1, SLC41A2, HSPA13, BET1L, MIA3, CEP70, ECPAS,
FAF2, BUD23, ZNF770, MAGEF1, SNAPC4, RPAP1, GAS2, DNAJC25, TRAM2, IFNAR1, RDH14, CCDC110, MAGEA6, TM9SF1, MYDGF, SLC30A7, MOCS2, B4GALT3, TSLIG3A, ZNF547, PMM2, BCL9, MPZL1, KANK1, VEGFB,
SLTM, CGB7, ESRRG, ARPP19, CDKN2A, PRRC2B, TARS2, SLC1A4, FKRP, EDEM3, TMEM192, ZNF771, MCCC2, GALNT15, COMMD3-BMI1

Decreased expression (551):
PAGE2B, FUT4, APOBEC3H, TESPA1, ZAP70, KLRC3, PRAM1, SPNS2, SH2D1A, IGSF9B, CFP, FASLG, SMOC2, RNF43, RPS6KA1, DLC1, MS4A3, ADCYAP1, OR2W3, ALOX12B, FAM178B, CD96, RETREG1, LIPN, ST6GALNAC1,
PIGS, ATP10A, GIMAP6, ODAD4, NMU, SLC5A9, GPR183, SLC25A21, OR6N1, CD33, B3GALNT1, TMEM72, CYP4F22, KLRG1, FES, COL18A1, SUSD1, NEFL, MYO7B, PRRT4, STOM, RBP7, SLC25A39, APOL4, TFDP1,
GFI1B, FBXO7, TNFRSF1B, PTH2R, GATA3, AGRP, PLEKHG1, HBA2, TMEM179, SHISA7, LCN2, PTGDS, EDN3, ASGR2, CTLA4, APOBEC2, IFIT1B, PSTPIP1, IL17RA, FAM110C, PGLYRP1, TGM2, VENTX, GZMM, RSPO1,
S1PR5, ANKRD22, NHLRC1, C1QTNF4, PYCARD, CD8A, FYB1, PLPP4, KIR3DL2, CD3E, LY86, MAP2K3, EGFL8, ABTB3, LILRA5, ARHGEF1, CD6, TMC8, TSHB, KLRB1, ANTXRL, ZFPM1, FKBP8, SBK1, CCDC68,
ANKRD55, OTULINL, ZNF831, LXN, SMIM24, C11orf21, SORL1, MATK, GNAO1, CYP4F12, LBR, CHST13, LRRC75A, MYO1G, PLB1, M1AP, TARM1, EDARADD, FITM1, RHCE, MYH10, TMEM71, GOLGA8O, TACSTD2, BNIP3L,
HYAL3, KRT13, USP15, INPP5D, YBX2, EVA1C, SVBP, ERMAP, PLXDC2, KRT73, NCALD, SLC2A14, VSTM1, MROH7, SNCA, GPX1, RFESD, PRUNE2, ZFP30, EPCAM, SLC25A37, ROGDI, YPEL4, HMGB2, FLACC1,
UBASH3A, PIGQ, VCF1, TMEM86B, RCAN1, PKLR, RHOF, LFNG, PROM1, BCAM, PRICKLE1, AKAP7, CD34, CYSLTR2, CRYGD, POTEF, ART4, SPTSSB, HMGN2, IL18RAP, SLC2A1, TET3, ZNF683, GABARAPL2, GYPB,
NCR3, CRTAM, MKI67, C3AR1, PRDX2, MYO15B, PDZK1IP1, SLFN14, CYTL1, GLOD5, RPIA, GALNT8, EPHA1, AOAH, LCE5A, CD5, WIF1, PSTPIP2, LRMDA, ACSL6, KLRD1, TRPV6, SEC14L4, GSN, TMIGD2,
PI16, BMX, PRKCQ, CYP11A1, ABO, GIMAP7, ASCL2, CRISPLD2, CDC50B, MKRN1, MMP27, TMEM91, ENTHD1, HTRA3, SLC14A1, CD7, SNX22, HBA1, SAP25, PRG2, HCST, CLEC2D, SLC66A2, WDR59, TRAK2,
SYTL4, TMEM170B, PLCB2, CEACAM4, FXYD2, NSG1, FAXDC2, OR6N2, HTR1F, CYP4F2, SH3TC2, ARRB1, FRY, STAT5A, TIRAP, CRACDL, DGKK, ADAMTS10, IL40, SLC24A4, WAS, MYL4, EVPL, HBQ1, TDRD5,
HPGDS, NCOR2, OR10Z1, SPINK8, CA3, ZNF395, MLC1, TSPO, EPOR, ALOX12, KLRK1, CD247, MRGPRE, UBXN10, GPR141, PLXDC1, ZNF846, OSBP2, AKR1C3, VIT, UROD, LDB2, CCR8, LIM2, HMBS,
MFHAS1, NMUR1, CYFIP2, PKMYT1, GPBAR1, DOK2, SMIM5, GIMAP5, LILRA2, TNFRSF25, ALAD, MYO1F, SPRR2F, NOL4L, CASZ1, SMIM29, FAM151A, IL6ST-DT, CTSE, KEL, BPGM, LYL1, CDA, PYHIN1, ADD1,
B3GAT1, PLEKHG3, CEBPE, CCND3, EPHB6, CA4, SLC40A1, TCN1, CADM3, TPSAB1, DES, PGAP1, SOWAHD, CRPPA, CST7, ZG16B, MMD, PLBD1, EMID1, PRKCH, PALM, RAP1A, CD101, FGFBP2, RGL4,
CEBPD, PDZD4, ARL9, TTR, TMT1B, RBBP8NL, TKT, IRF6, RAD51, ST6GALNAC3, SEZ6L, TFF3, LMO2, MROH6, FNDC10, SMARCD3, TFR2, ANKRD18A, GZMK, PIWIL4, MALRD1, BLVRB, CD40LG, RASSF4, ARHGDIB,
SERPINB10, PLPPR3, ALDH1A1, TSPAN2, HLA-DMA, NLRP3, GNG2, SESN3, PRKAR2B, ITLN1, C1GALT1C1L, RAB6B, CD2, IMPA2, EREG, NT5M, PARVG, SPI1, KRT72, ALOX5AP, LPAR6, SFRP2, CPA4, VSIG1, UROS,
PLXND1, EFHD2, SIRPG, KLRC4, CYP4F3, ZNF677, TMSB4X, CLEC6A, TOX4, UTF1, SOFU1, MFSD2B, DOC2B, AGFG2, F5, CD36, SIGLEC10, FCGR1A, JAKMIP1, GLT1D1, COL23A1, SMIM43, HEMGN, DGKA, TMEM131L,
PBX1, PLAAT5, BRD7, HES6, ANO7, CEACAM8, SCML4, PRSS21, CHRFAM7A, GCA, TKTL2, MTARC1, RAB44, ACKR1, TBX21, LCK, PRSS57, CLDN10, GLRX5, PLEKHF2, SPNS1, TALDO1, HBB, MTSS1, SLC2A4,
IPCEF1, RIPOR2, SOX6, GOLGA7B, PZP, LILRA3, ST8SIA6, FCER1A, GPA33, IGFBP2, STK32C, ITGAM, TTC16, CNOT6, NECTIN1, TMEM132C, ASGR1, ARMH1, FECH, CALN1, ARRB2, APBB1, DUSP21, GYPC, GNLY,
HMMR, TACC3, AIF1L, LPO, AIFM3, KLRF1, ADRB1, GYPE, NLRC3, CORO2A, STMP1, GLYAT, TPSB2, FHDC1, PVRIG, JAZF1, SMIM1, MOSPD3, TAFA2, CTSW, CALM3, TINAGL1, FUT1, DGKZ, CCL5,
TSPAN14, GGTA1, RHOG, APOBEC3A_B, CLSTN1, GZMA, C1orf162, FUT7, MACROH2A1, CD3D, CDKN2D, LAIR1, DPEP2, TNFSF13, TNXB, ARSD, ARMH2, ITGB2, SCARF1, TKTL1, DPPA4, RASGRP4, CARD16, FCRL6, BCL11B,
ABCB10, TRIM15, SLC27A2, CRISP3, SIRPB1, ITK, MYZAP, STAC3, TARP, PLEK2, CYP4X1, AZU1, ANKRD35, TANGO2, UTS2, TIE1, SEC14L3, LAIR2, SLC22A16, NKG7, ATP1B2, PAQR9, PHOSPHO1, PCDH1, ABI3,
CRISP2, ADD2, DTHD1, FOXP3, TMC5, CA2, CR1L, ACHE, FZR1, SELENBP1, MMP28, TNFSF12-TNFSF13, RFPL2, PODN, IL18, S100A4, COL6A6, CALHM6, KRT1, ARVCF, GIPC2, EDAR, ASB9, CLEC12B, OSCAR,
XG

Set: GSE76425_0_v_3_lenalidomide_human
bmpc mm n/ normal plasma cells disease state bone marrow vs mm multiple myeloma cells disease state patients bone marrow (RummaGEO, )
Study: GSE76425
Link: https://rummageo.com/term-search?q=GSE76425
